Gene set: CIB4
Species: Homo sapiens
Database: Harmonizome dataset LINCS L1000 CMAP CRISPR Knockout Consensus Signatures
Description: calcium and integrin binding family member 4 (NCBI Entrez Gene Database, 130106)
Link: https://ncbi.nlm.nih.gov/gene/130106
Set type: gene perturbation
Association: gene-gene associations by differential expression of gene A following perturbation of gene B
Measurement: gene expression by L1000 assay

Increased expression (250):
BIRC5, DCXR, STAT3, CEBPA, PLK1, IDH2, CDC20, DLGAP5, ADO, SRGN, AKR7A2, WDR7, PCSK1N, CHKB, FGFR3, FABP7, LTF, IGFBP4, FASN, LSM2, NT5DC2, POLE2, TMEM158, TMEM38B, NRGN,
SLC25A11, UBE2S, PKM, PIMREG, TFF3, SLC37A4, MAD2L1, KIF20A, CCNB2, RPA3, UBE2M, FABP1, MMP12, PRDX2, LMNB2, GPD1L, KIF4A, CCNA2, CLCA1, GAS1, CST7, SUB1, SPON1, GZMB, PLAT,
RNASEH2A, ITGAE, MYCL, TOP2A, MAP2K6, AMD1, HADHA, AKAP7, FCER1A, HLA-DPA1, IMPA2, OLFM4, CCNF, NTS, DNASE1L3, CRYM, ICMT, PAFAH1B3, AURKB, FOXM1, PSPH, LBR, PRMT1, ANP32E, ALCAM,
TTC38, CD177, TMX1, RNF167, CXCL12, TRIB2, ID4, FLOT2, SIVA1, MCM6, DCK, BRCA1, SLC5A6, NBL1, SPINT2, JCHAIN, ASCL1, UQCRC1, ATP5F1D, TECR, GALNT1, SLC26A2, PFKL, STMN1, SATB2,
NR2F1, ZNF274, RAPSN, ABHD10, YKT6, P3H2, ADISSP, PRR7, VDAC3, TPI1, POLR2I, OIP5, CDCA3, DGKZ, KLRB1, ALDOA, LXN, LMNB1, SLC44A4, CCL5, GTSE1, H2AX, PRRC2A, MYBL2, LEPR,
CDT1, SLC47A1, CPVL, LGALS2, HOPX, HDAC2, KIF15, CD1C, AP2M1, CD320, LIMA1, ELOVL6, OLFM1, BTBD2, AURKA, ASF1B, DHRS11, NEK2, NKG7, CENPM, CDK1, COPS7A, PPP1CB, BUB1, EPHB2,
PRC1, COMMD8, BCL11A, HLTF, KDELR1, BASP1, MAP7, TMEM106C, SOSTDC1, NEIL3, ARID4A, CDC42EP4, SDHAF3, PPP1R2, IRF8, HPF1, SKIC8, DHCR24, MRPL12, DPYSL3, ANXA6, GLO1, NUSAP1, KIF18B, COQ2,
DDHD2, DACH1, SLC25A10, CIT, POLD2, UBE2C, AGPAT1, RNASE6, SLC3A1, TFF1, TCEAL1, PRUNE1, TOR3A, SUMO3, USP1, TTC19, APMAP, KDELR2, ASRGL1, ACP5, HMBS, DIRAS3, HMGB3, THY1, FGL2,
HMMR, SNRNP40, PDE4D, SNAP25, ADCY3, TRMT5, NCAPD3, TST, SFRP4, PTTG1, ASH2L, CENPX, ERI2, ALPL, APOBEC3B, TXNDC9, PCSK1, PRKACB, RPA2, DTYMK, FHOD3, SNU13, GNAO1, CHST2, RLIG1,
PPP2R1A, HS2ST1, EPHB4, TFPT, IGFLR1, APEH, SNRNP25, PRR5L, TRIM28, PSIP1, B3GNT1, PDGFRA, KHSRP, EIF4E, EFHD2, ENO2, TLCD3A, H2AC25, PPA2, COPS4, RCN2, RRM2, LIG1, PACSIN3, CYBA

Decreased expression (249):
SSBP2, HSPA1A, IFI27, IFI44L, MX1, IFIT1, HMOX1, GNAS, ASS1, IFI6, ISG15, CDKN1A, ATF3, FN1, HSPB1, IFI44, PEG10, HSPA6, PLAAT3, SERPINB2, TRIM22, PAN2, CXCL10, ALOX5, ISG20,
OAS2, IFIT3, CD55, RELB, MT1E, SCGB2A2, DNAJB2, ARPP19, OAS1, MT1X, G0S2, TIPARP, LMO3, OAS3, MT1G, SAT1, S100A10, TNFRSF10B, TFPI2, AMIGO2, PCDH9, SLC12A2, ARHGAP29, ADM, KRT14,
SERPINA5, CHAC1, YBX3, CFD, PLK2, S100A11, ACKR3, MTUS1, DDIT3, DKK1, POLR2D, HERC6, RSAD2, ASNS, SSX1, IRF9, TIMP1, RIGI, RFTN1, NEAT1, EGR1, NUPR1, IRF7, EGFL6, EMP1,
SULT1C2, FBN2, PARP12, CXCL8, IRS2, SLC2A6, CFB, TMBIM1, IGF1R, SP100, GPRC5A, TM4SF1, AKR1C2, IGF2BP3, CRYAB, MT1F, MYO1B, LGALS3BP, APOD, NPC1, ALDH7A1, MT2A, H2BC12, BST2, STAT6,
F3, MX2, FADS3, FGF13, SERPINA1, IGF2R, SCD5, LAMB3, DUSP6, TTC17, ALB, KLHL24, PGGHG, WSB1, PTHLH, RSRC2, CHST15, TNFSF10, HSPB8, CAV1, SAMD9, SP110, UBE2L6, CAV2, XAF1,
KRT7, MT1H, ABLIM1, IER5, ABHD4, PHF11, F5, ZNF706, RPS27L, SERPINE1, SGCE, PMAIP1, GALNT7, SQSTM1, IFIH1, CSRP2, LAMC2, ANXA1, RBMS1, GRK5, ZFP36, GLRX, TPBG, TM4SF4, MIR22HG,
AKAP12, DOCK9, INPP4B, PKD1P1, ELF1, SLCO3A1, SLC18A1, OSR2, USP18, IFI16, TACSTD2, SCGB1D2, GAB2, STAT1, XIC, SERPING1, MAP1LC3B, ZNF281, RIN2, BHMT2, UBE2B, EIF5B, SLC30A1, PLIN2, F2RL1,
HSPH1, CD163, SOX4, MAGEA1, FLRT3, OFD1, PERP, FDX1, MT1HL1, PDGFC, PPP2CB, ZHX2, BAG3, FOXO1, CP, AKR1C1, TRIM29, CYB5R2, CXCL11, SOD2, CCNG2, BAZ2A, NPIPA1, MAOB, TAP1,
CRYBG1, SLC31A2, PMEPA1, SEC62, TNFRSF12A, SPAG9, PANX1, TUBB2A, ZBED2, STK26, FGB, SLC75A1, KLF6, PAM, DNAJA3, TPD52L1, GNG11, COL15A1, FNDC3B, FHL2, HSP90AA1, GBP2, WDR19, EFNA1, KANK1,
RRAGD, DAAM2, TAF1D, EPB41L3, WDR45, ATP1A2, SRSF5, SPR, TMEM140, DGKD, MVP, PSEN1, CTSA, ARHGEF2, MYO6, HERC5, TGFBI, GUSBP3, ABCC3, DNAJA1, MAP4K4, MAFB, MME, BAZ2B
